Gene list: Ornidazole_NCI-H23
Species: Homo sapiens
Database: Harmonizome dataset Tahoe Therapeutics Tahoe 100M Perturbation Atlas
Description: Ornidazole perturbation in NCI-H23 cell line (Tahoe Therapeutics)
Set type: drug perturbation
Association: gene-drug perturbation associations by differential expression of gene following drug perturbation
Measurement: gene expression by RNA-seq

Increased expression (100):
PABPC1, TPM3, ERRFI1, BBX, ZCCHC7, TRIO, GAPDH, RAD51B, KMT2E, KTN1, UBE2H, RTN4, RPS3, HSP90AB1, ZNF292, MED13L, SET, PRRC2C, WNK1, CSNK1A1, PPP6R3, RSF1, CAMTA1, UBR5, TPI1,
RPS8, RPL3, HNRNPA1, OGA, YBX1, ASH1L, SEPTIN7, EEF1A1, RERE, MNAT1, GBE1, RPL37A, ZFAND3, KMT2C, ZMYM2, PTMA, CEP192, CTTN, TFG, RPS12, KDM2A, NPM1, PPME1, RPS10, EIF4A1,
LUC7L3, IMMP2L, MKLN1, SBF2, MACF1, NUP58, CHD1L, DENR, TBC1D5, HSP90B1, XPO1, COPA, PHF21A, MEMO1, FMNL2, KCNMA1, PNN, BABAM2, RBPJ, CDK19, PHIP, CRIM1, RNF145, RNF38, CPSF6,
PRELID2, RPL37, CDYL, NCKAP1, PTEN, HSPA8, NCAPD2, SINHCAF, PUM2, PKM, PPP2R5E, KCMF1, PPHLN1, B4GALT5, ANKRD36, MTPN, ENO1, USP34, DDX39B, POLR2B, RBFOX2, BNIP3L, LUC7L2, ANO6, FOXO3

Decreased expression (100):
- AKAP12 (A-kinase anchoring protein 12)
- OSMR (oncostatin M receptor)
- TFPI2 (tissue factor pathway inhibitor 2)
- MCL1 (MCL1 apoptosis regulator, BCL2 family member)
- PDE10A (phosphodiesterase 10A)
- PHLDB2 (pleckstrin homology like domain family B member 2)
- PARP14 (poly(ADP-ribose) polymerase family member 14)
- THSD4 (thrombospondin type 1 domain containing 4)
- STAT1 (signal transducer and activator of transcription 1)
- NABP1 (nucleic acid binding protein 1)
- LOC102724023 (glutamine amidotransferase class 1 domain containing 3B)
- YBX3 (Y-box binding protein 3)
- EEF2 (eukaryotic translation elongation factor 2)
- EIF2AK2 (eukaryotic translation initiation factor 2 alpha kinase 2)
- VCL (vinculin)
- FTH1 (ferritin heavy chain 1)
- STC1 (stanniocalcin 1)
- EGR1 (early growth response 1)
- RNF213 (ring finger protein 213)
- RIGI (RNA sensor RIG-I)
- ITPR2 (inositol 1,4,5-trisphosphate receptor type 2)
- ZC3HAV1 (zinc finger CCCH-type containing, antiviral 1)
- HELZ2 (helicase with zinc finger 2)
- PLSCR1 (phospholipid scramblase 1)
- IFI6 (interferon alpha inducible protein 6)
- WNT2B (Wnt family member 2B)
- ELL2 (elongation factor for RNA polymerase II 2)
- KLF6 (KLF transcription factor 6)
- PNPT1 (polyribonucleotide nucleotidyltransferase 1)
- RIMS2 (regulating synaptic membrane exocytosis 2)
- AHNAK (AHNAK nucleoprotein)
- BZW1 (basic leucine zipper and W2 domains 1)
- TPM4 (tropomyosin 4)
- SMURF2 (SMAD specific E3 ubiquitin protein ligase 2)
- CDK17 (cyclin dependent kinase 17)
- DDX5 (DEAD-box helicase 5)
- SLC38A2 (solute carrier family 38 member 2)
- KRT18 (keratin 18)
- IFIH1 (interferon induced with helicase C domain 1)
- OAS3 (2'-5'-oligoadenylate synthetase 3)
- POTEF (POTE ankyrin domain family member F)
- PRH1 (proline rich protein HaeIII subfamily 1)
- PMP22 (peripheral myelin protein 22)
- DHFR (dihydrofolate reductase)
- NCOA7 (nuclear receptor coactivator 7)
- ZNFX1 (zinc finger NFX1-type containing 1)
- PHLDA1 (pleckstrin homology like domain family A member 1)
- SNAP25 (synaptosome associated protein 25)
- MX1 (MX dynamin like GTPase 1)
- SCD (stearoyl-CoA desaturase)
- LOC112694756 (uncharaterized LOC112694756)
- PDLIM5 (PDZ and LIM domain 5)
- DDIT3 (DNA damage inducible transcript 3)
- IER3 (immediate early response 3)
- PMEPA1 (prostate transmembrane protein, androgen induced 1)
- PPP1R10 (protein phosphatase 1 regulatory subunit 10)
- CAVIN1 (caveolae associated protein 1)
- TUBA1C (tubulin alpha 1c)
- EXT1 (exostosin glycosyltransferase 1)
- ATP1B3 (ATPase Na+/K+ transporting subunit beta 3)
- NR4A2 (nuclear receptor subfamily 4 group A member 2)
- ACTG1 (actin gamma 1)
- DNAH14 (dynein axonemal heavy chain 14)
- KPNA4 (karyopherin subunit alpha 4)
- CCND1 (cyclin D1)
- SPRED2 (sprouty related EVH1 domain containing 2)
- TRIM56 (tripartite motif containing 56)
- EIF4G3 (eukaryotic translation initiation factor 4 gamma 3)
- NR4A3 (nuclear receptor subfamily 4 group A member 3)
- PITPNC1 (phosphatidylinositol transfer protein cytoplasmic 1)
- TFPI (tissue factor pathway inhibitor)
- NRG1 (neuregulin 1)
- HLA-C (major histocompatibility complex, class I, C)
- EGFR (epidermal growth factor receptor)
- FLNA (filamin A)
- SYNE2 (spectrin repeat containing nuclear envelope protein 2)
- JUN (Jun proto-oncogene, AP-1 transcription factor subunit)
- ZNF644 (zinc finger protein 644)
- TXNRD1 (thioredoxin reductase 1)
- CRK (CRK proto-oncogene, adaptor protein)
- EPAS1 (endothelial PAS domain protein 1)
- TPM2 (tropomyosin 2)
- STX8 (syntaxin 8)
- ARF1 (ARF GTPase 1)
- RBBP6 (RB binding protein 6, ubiquitin ligase)
- LATS2 (large tumor suppressor kinase 2)
- CALD1 (caldesmon 1)
- PHF3 (PHD finger protein 3)
- RAB7A (RAB7A, member RAS oncogene family)
- DNAJA1 (DnaJ heat shock protein family (Hsp40) member A1)
- ITGA2 (integrin subunit alpha 2)
- HLA-B (major histocompatibility complex, class I, B)
- ITGB1 (integrin subunit beta 1)
- CLDN1 (claudin 1)
- ATRX (ATRX chromatin remodeler)
- CDC50A (cell division cycle 50 P4-ATPase accessory subunit A)
- SHANK2 (SH3 and multiple ankyrin repeat domains 2)
- ATP11A (ATPase phospholipid transporting 11A)
- YWHAE (tyrosine 3-monooxygenase/tryptophan 5-monooxygenase activation protein epsilon)
- BICD1 (BICD cargo adaptor 1)
